Experiment: RXRA
Organism: Homo sapiens
Source: ChEA3 benchmark signatures
Content: genes that change after knockdown of a transcription factor in a lymphoblastoid line

Genes (600):
ABCA6, ABCC1, ABI3, ACAD10, ACTR6, ACYP1, ADM, AKAP8, AKR1B1, AKR7A3, ALDH2, ANAPC11, ANG, ANGPTL6, ANKDD1A, ANXA5, APAF1, APBA3, APOBEC3B, APPL2, ARFGEF2, ARHGAP19, ARHGDIA, ARHGEF18, ARHGEF6,
ARIH1, ARL2, ARL6IP5, ARPC1A, ATG5, ATOSA, ATP1A1, ATP2B4, ATP6V1D, ATP6V1E2, ATXN1, AURKA, B4GALT2, BAX, BBS7, BCL2L2, BCL3, BEX3, BICRAL, BID, BIRC6, BLK, BLM, BORA, BORCS7,
BUD31, C12orf43, C19orf47, C21orf91, C5orf15, C5orf24, C6orf52, C6orf58, CA4, CAAP1, CACNB3, CADM1, CAMK1G, CARF, CAVIN1, CBFB, CBLN2, CCDC134, CCDC14, CCDC34, CCDC69, CCDC93, CCL17, CCL5, CCNF,
CCNG1, CCNH, CCR7, CD300A, CD38, CD74, CD79B, CD86, CDC45, CDCA7, CDCA8, CDH2, CEBPG, CEND1, CENPF, CEP135, CEP55, CFAP119, CFD, CHMP4A, CHORDC1, CHSY3, CISD3, CLDN15, CLIP3,
CLLU1-AS1, CMBL, CNOT4, CNR1, COG2, COMMD3, COPS7A, CORO1B, COX4I1, CRAMP1, CRLF3, CSE1L, CSRP1, CT45A5, CTNNA2, CTSS, CXCL14, CXCR3, CYB5B, CYB5R3, CYP11A1, CYTH1, DAPK1, DCAF7, DENND3,
DENND6B, DGCR6, DGUOK, DHRS1, DHRS9, DHX15, DIPK1A, DLGAP4, DNAAF2, DONSON, DOP1A, DSCC1, E2F8, EDA2R, EEF1A1, EFHC1, EGOT, EIF3J-DT, EIF3L, EIF4E2, ELAC1, ELAPOR2, ELOVL6, ENGASE, ENO2,
ENPP5, EOMES, EPHA8, EPN1, EPOP, ERAP2, ETHE1, ETS2, EXO1, FADS1, FAM111A, FAM120A, FAM120C, FAM149A, FAM168B, FAM185A, FAM20B, FAM30A, FARP2, FBXO6, FDX2, FGF11, FNBP4, FSD1L, G6PD,
GAK, GATAD2B, GBP2, GDF15, GEMIN2, GFOD3P, GFPT1, GGCT, GHDC, GID4, GLCE, GLO1, GLOD4, GMDS, GMIP, GNA12, GNAS, GPATCH3, GPER1, GPKOW, GPNMB, GPR15LG, GPR18, GPR65, GPRASP3,
GRINA, GRM2, GRM8, GRSF1, GSDME, GSTK1, GTF2E2, GUSB, GUSBP2, GUSBP4, GZF1, H1-2, H2AC20, H2AC6, H2AC8, H2AX, H2BC12, H2BC5, H4C8, HAPLN3, HDHD3, HELLS, HEY2, HHEX, HIVEP1,
HJURP, HLA-DMB, HLA-DRB5, HLA-F, HMSD, HNRNPA1P33, HNRNPDL, HNRNPM, HP1BP3, HPCAL1, HPRT1, HSD17B10, HSH2D, ID2, IFI27, IFI44L, IFI6, IFT20, IGF1R, IGFLR1, IGKV1ORY-1, IKBKE, IKZF2, IL32, INHBE,
INPP1, INPP5D, INSM1, IRF2, IRX6, ISG15, ITM2C, ITPKB, JAK1, JAK2, JAML, JMJD8, JOSD2, JPT1, KAT6B, KATNB1, KCTD5, KIF2C, KLF2, KLHDC2, KLHDC4, KLHL13, KLHL28, KRABD4, L3MBTL4,
LAG3, LCK, LCMT1, LEPROTL1, LGALS3BP, LINC01915, LITAF, LLGL1, LMO3, LOC728743, LONP2, LPGAT1, LRIG2, LRRK2, LTAP1, LXN, MAD2L1BP, MAML1, MAP1LC3A, MAP3K4, MAP4K5, MAP7D2, MAPK14, MARCHF2, MARF1,
MCM3, MCM4, MCM7, MDC1, MED16, MINDY1, MMP7, MORF4L2, MORN2, MPPE1, MPZL1, MRPL15, MRPL52, MRPL55, MRRF, MSL3, MTDH, MTMR2, MUC12, MUTYH, MVP, MYBPH, NAB1, NARS2, NBDY,
NCALD, NCBP2, NCK1, NDRG4, NDUFS5, NDUFS8, NEDD8, NEK1, NETO2, NEUROG2, NFATC3, NMB, NOC3L, NOTCH1, NRBP2, NRDE2, NRSN2, NSMCE3, NUDT7, NUF2, NUP43, NUP85, ODAD3, OXSR1, OXTR,
PABPC1L, PABPC4, PACS1, PADI4, PAFAH2, PAK6, PAQR7, PARD6G, PARS2, PCCA, PCED1B, PCNT, PDHA1, PDK1, PDLIM7, PDSS1, PEX11A, PEX11B, PEX11G, PGCKA1, PGGT1B, PHB2, PIGZ, PLA2G4A, PLA2G4C,
PLCG1, PLD6, PLEKHA1, PLOD2, PLPPR5, PLXNB2, PNKD, PNOC, PNPLA2, POGLUT3, POLE2, PPARG, PRC1, PRDM1, PRDM8, PRKAB2, PRKCB, PRKX, PRNP, PRXL2C, PSEN2, PSMA2, PSMB10, PSMB6, PSMB8,
PSMD10, PSMD3, PSMD7, PTBP3, PTK2, PTPN4, PTPRCAP, PTPRK, RAB11FIP1, RAB11FIP2, RAB18, RAB20, RAB34, RAB42, RAB9A, RABL2B, RACGAP1, RAD23A, RAD50, RAD51D, RAD54B, RASSF5, RAVER1, RBBP8, RBM4B,
REEP5, RERE, RFC3, RFC4, RFC5, RGCC, RGMA, RIC1, RIC8A, RIMKLA, RIN3, RIOK1, RMDN1, RMDN3, RNF103, RNF216P1, RNF41, RP2, RPF2, RPL34, RPL9, RPS2, RPS26, RPUSD2, RRP1B,
RRP7A, RSRC1, RTL8A, RTN4, RXRA, S100A10, S100A11, SACK1D, SAR1A, SARNP, SDC1, SDC4, SEC11A, SEMA3E, SERPINE2, SH3RF1, SIL1, SIRPA, SKA1, SLAMF7, SLC18B1, SLC23A2, SLC2A14, SLC2A5, SLC35A3,
SLC35A4, SLC36A1, SLC38A1, SLC44A2, SLC9A7, SLCO2B1, SLFN11, SLIT2, SMC4, SMO, SNORA50C, SNORD13, SNORD15B, SNORD84, SNTB1, SNX17, SNX4, SORL1, SP140, SPACA9, SPAG4, SPDYE7P, SPRYD4, SPTLC2, SRCAP,
SRRT, SRSF7, SS18L1, SSH2, ST6GALNAC6, ST7L, STAMBPL1, STX8, SUCLG1, SUPT4H1, SUPT5H, SUPV3L1, SUSD6, SVBP, TAF5L, TARBP1, TBC1D10B, TESK2, TFDP1, TGFBI, THAP10, THUMPD1, THYN1, TIAL1, TIMD4,
TJP2, TMED5, TMED7, TMEM156, TMEM179B, TMEM184C, TMEM230, TMEM243, TMEM273, TMEM44, TMEM63A, TNFAIP1, TNFRSF10D, TNFRSF11B, TNFSF13B, TOMM34, TPRG1L, TPX2, TRABD2A, TRAPPC8, TRAPPC9, TRIM28, TRIP10, TSLIG1, TSPAN17,
TSPAN31, TTC27, TTC3, TTC39B, TTK, TYMS, UBE2E2, UBE4B, UBXN1, UPB1, UQCR10, USP1, USP3, VAMP2, VAV1, VMA12, VPREB3, VWCE, WDR36, WDR83OS, WSB1, XCL1, XPC, YAF2, YARS1,
YPEL5, ZBED4, ZBP1, ZBTB11, ZBTB22, ZBTB33, ZCRB1, ZEB2, ZFYVE26, ZHX2, ZKSCAN2, ZMAT2, ZMAT3, ZNF217, ZNF331, ZNF350, ZNF407-AS1, ZNF525, ZNF526, ZNF598, ZNF767P, ZNF823, ZNF883, ZW10, ZYX
